Organism: Homo sapiens
Source: Harmonizome dataset LINCS L1000 CMAP Chemical Perturbation Consensus Signatures
Set type: small molecule perturbation
Association: gene-small molecule associations by differential expression of gene following small molecule perturbation
Measurement: gene expression by L1000 assay

Increased expression (237):
STARD3, CCNF, ATXN7L3B, MICALL2, ATOH1, PSMD3, CENPE, PRRC2A, MUC3A, TXN2, XPO1, CMTR1, CEBPA, AP2M1, SLC6A8, MMRN1, ESM1, ALDH9A1, PPP2R1A, ARMC7, SIX5, PIN1, PRKCA, SYP, DLST,
SNHG14, UQCRC1, SEC14L4, ACAD10, ABCF3, SNPH, DAPK3, FAM53B, ABCD4, PIN1P1, LIG1, SHCBP1, SENP5, LMNB1, KIFC1, RANGAP1, ANGPTL4, ASTN2, PPP1CC, NDRG4, VGLL4, SPAG5, NCAPH2, OAZ2, CLPTM1,
DIRAS3, PPIP5K1, IRF3, SDHAP1, S1PR2, USP5, CASC3, ERP29, CSDC2, ASIC3, TOMM40, KLK1, TAF15, SDHA, DNAJC4, CCDC70, TIMM44, GBP2, KPTN, GTSE1, NPPB, ROBO4, ETV2, UNC119B, PCDHA10,
ZBTB7C, RNASE2, GPC1, CSF1R, ZNF468, CCHCR1, POU3F1, SPATA6, COL4A1, PCSK7, TROAP, CLTCL1, KIF15, HNRNPUL2, ADAR, FOXH1, TTLL3, TUBG2, FGFR4, POLE, SUGP1, DAG1, PIP5K1A, FUS, ERAL1,
TCEAL2, PTCRA, SYMPK, NAP1L3, ASAP3, SUPT16H, TUBB4B, LIN28A, TMEM115, XRCC6, GIPR, NCAPH, MYBL2, MYL10, BLM, LYST, ARVCF, FXR1, GGPS1, MAP2K2, PAK4, WDR62, AP2S1, HTR6, ST3GAL4,
INTS8, LMBR1L, CRHR1, VAMP3, FBXO24, USF2, TACC3, TDRD7, ANGPT2, CHGA, NCAPG, HERC5, ABCB9, PIP4K2B, NYX, MYL7, NRBP1, SSBP3, INSM1, MLXIPL, NDRG1, RUSC1, L1TD1, SLC25A28, UNG,
WRAP73, CLSTN3, PNPLA6, PCDH1, EEIG1, NCAM1, GPRASP1, ALLC, CDC25C, ERCC6L, FZR1, NLGN3, CER1, PIGB, SLF2, POLD1, RNASE3, RPS6KA1, HCFC2, PCSK1, AAR2, CHAF1A, KLHL4, BST2, TENM3,
RPS9, PHF7, CENPA, MAPK8IP1, ETV7, SFRP5, FABP2, GPR25, MNX1, TTC38, MBD3, USP1, RNF121, PNMA3, FOXM1, NPTX2, PFDN6, SAE1, GLT8D1, GIPC2, TUBB3, MAZ, EEF2, ARHGEF1, DNMT3B,
FLRT2, MAPK8IP2, CCDC47, ARHGAP19, TMEM59L, SLC9A3, TBCCD1, MED1, P2RX2, GNPAT, ZDHHC3, RBM38, PIAS4, KIF22, LUC7L3, KIF20A, SAP30L, GAP43, CALM3, SHARPIN, POLG, NONO, CELSR3, SCO2, NUDT7,
TMED9, ERBB2, TYROBP, SMAD9, INTS15, COL4A2, CHST8, APOL2, DCTN2, CDH2, SLC4A3, ACO2

Decreased expression (166):
EPCAM, RFX3, GSTO1, STC2, DGUOK, PKP4, NIT2, UTP11, PPIF, DKK1, TACSTD2, IL5RA, TRIM32, FXYD3, CLMN, IER5, FOSL1, MYC, NPY5R, CALU, CSN2, SLPI, YWHAB, TPBG, NUP93,
MYOZ1, ANXA4, C4BPA, IQCK, ADGRA3, ECHDC3, TXN, UGP2, PPID, PTGS2, TMEM33, NDUFS4, TMEM258, PDE4A, ELF3, APOH, LAMTOR5, MLPH, WFDC2, MRPL48, SCNN1A, PTPN3, ACVR1, METTL5, FGA,
GNAI1, TIMM23, KDSR, IFNA6, RBFA, SNRPD1, GTF3C3, SERTAD3, LSM6, BICC1, MDM2, RPS6KA5, GLRX2, GABRP, ACOT13, ADORA2B, FGG, STK32B, NOP14, ANKRD40, FHL2, MGMT, STAMBP, SMNDC1, PPFIA2,
GRM1, CPA3, FGL1, RBBP8, SPRY1, ENTPD3, ACYP2, ADAM8, IGF1R, PCK2, MSRA, TMEM185B, CHAD, CFH, PDE6B, GUCY1A1, SLCO1A2, PRKRA, PTGIS, PDLIM1, VTCN1, STRA6, ANO1, FRAS1, RAB21,
MCCC2, MECP2, TPRKB, C5, SFN, AKR1C1, LAMB3, CYTL1, AKR1C2, SLC29A2, RIPOR1, PNO1, AGR2, CCT6B, PRNP, DNAJC10, PHLDA1, MS4A1, FCAR, FTSJ1, CA8, MRPL11, ADAM9, KRT5, IRS1,
S100A2, PFDN2, TUSC3, PSMA7, CFLAR, AK5, ELK3, VEGFD, AIMP2, DPM1, PDE4C, TAS2R14, IL9R, NPHS2, HAT1, DCP1A, PSMA2, TAF4B, EBNA1BP2, ZNF154, MFSD6, MUC1, PHC2, RPL36AL, FGB,
MITF, ELP3, ITGBL1, GLRX, KHNYN, LAD1, NIPSNAP3B, FCGR2B, CNOT7, SPATS2L, LAMC2, GPR20, PTER, DCHS2, DSP, ZNRD2

Gene set: BRD-K47438870
